Set: GSE106295 cTMs-Depleted Mm Heart
Species: Homo sapiens
Database: Enrichr library Diabetes Perturbations GEO 2022
Study: GSE106295
Set type: genes differentially expressed in disease samples or models against controls
Resource: https://appyters.maayanlab.cloud/#/Gene_Expression_T2D_Signatures

Up-regulated or higher (180):
IGF2BP1, BTNL2, SLN, VGLL2, CD33, GPR183, CLEC5A, A1BG, HPGD, C1QC, CREB3L3, MSMP, TOMT, CHP2, GABRB3, APLN, FAM163B, P2RY13, PHYHIPL, AGTR2, VAT1L, CNTN3, STX19, SH2D2A, PF4,
CFD, AQP8, ANGPTL4, HYDIN, TGM4, LAIR1, CYP2E1, ASXL3, GPR65, TIPE2, ANKEF1, SIGLEC1, GEMIN4, HRH1, ZCCHC18, FBXW10, FAM124B, ADIPOQ, KIF18B, PCP4, SERPINA9, WNK3, FOLR2, CCL24, GSTM3,
SACK1E, FGD2, CDH16, LTC4S, GNAT3, SLC44A3, SLC28A1, LRP8, SPON2, NPPA, LMNTD1, MYL7, PIF1, SOST, MS4A7, TRPV3, EDAR, SLC14A1, ADAMTS4, MYLK2, FOS, NOG, FHDC1, PNOC, MAPK15,
NRIP3, TBX15, TIMD4, CILP2, FKBP1B, AP3B2, PLAC1, FAM178B, FMN2, DUSP26, BCO2, CD207, NXF3, GPR156, SLCO1C1, JMJD7, SP5, C1QA, KREMEN2, CX3CR1, NMNAT2, CD163, ST8SIA5, OOEP, MMP13,
CLVS2, ICOS, ACSM3, SLC7A13, PNMA2, BANK1, EIF4EBP3, MMP24, NECTIN4, CDKN3, UGT1A5, CBS, KCNG4, SLC6A7, ZCCHC12, TRPC6, CKAP2, SACK1A, CIDEC, SLC51A, MS4A14, SERPINA10, NEK2, DRAXIN, NPBWR1,
CLEC2L, PLIN1, GYS2, CD160, LILRA5, PRND, NEU2, IL4I1, OTUD7A, SLC15A2, STMN3, CLEC10A, FABP7, NRCAM, BMP3, SPTBN5, LACTBL1, GALNT2, CCL8, DRC2, ADGRA1, PCYT1B, F13A1, PNPLA3, AGMAT,
HPGDS, AIF1, SPHKAP, TFEC, VWA5B1, GCOM1, TSPAN10, SCG5, VSIG4, RPS6KA6, NRN1L, MLANA, MYL4, ADGRF3, CCR5, NRSN2, ELL3, ESCO2, RFX8, GPRIN2, PLA2G2D, GPR34, MYBPHL, UGT1A1, GLTPD2,
PRSS51, MMP9, IGFLR1, CFHR2, TNF

Down-regulated or lower (164):
PER2 DAB1 ERLN PTHLH MYO15B CCDC60 CCDC169 MUC13 CCL19 CENPW C3 MYO7B CADM2 CYP8B1 NTNG1 TMEM63C IL18 LTF ELAVL2 MEF2B ACBD7 SPINK2 OPRL1 DLK2 TYRP1
ATP8B4 ADTRP SPRR1A NPC1L1 DCSTAMP ZMAT4 PAX6 FAM107A KCTD14 UPK1A RSPH10B CAPN3 TMPRSS6 MUC16 GALNT6 RAB42 AVIL CIART CLRN1 CUZD1 BTBD17 CCDC183 PET117 GPR88 CAMP
MTFR2 CHGB NFE2 GREM1 NLRP12 THPO TMPRSS11A PILRA RNASE1 GCHFR GABRA1 IGFBP2 ITPKA ZBTB9 CD244 DNAH10 CXCL10 LRRC31 SEZ6L SLC13A4 ABHD12B POU3F1 SLC9A4 BMP10 MMRN1
NAALADL2 VWC2 FERMT1 VSTM2A CD226 IL12A CD300E VPS37D WEE1 TREML4 CCR2 SLC39A4 OCLN SHC3 PPL PLAC8 GDF2 SAPCD1 LENEP ERMN SPATA31F3 TAT OTOA GPR152 PTGDR2
SYCP2 DUOX1 MPP4 KLRK1 FETUB NRXN3 PLCH2 SLC35F4 PPFIA3 ANGPTL8 PAX9 ANO3 LHX5 PER1 ZCWPW2 HAL CYP1A1 B3GNT7 HTRA4 ZGLP1 CARD11 TREM1 SPATA18 TIPE3 ONECUT3
CNIH3 SLC30A3 SLC25A2 FGR SMIM17 POU3F3 F5 AKAIN1 CDH10 FZD10 DUOXA1 MZB1 PLK5 SLC7A3 FOXD2 EMB ITGAX FMR1NB VSX2 ENOX1 ELMOD1 CTXN3 RIMBP2 CSPG5 CSMD2
ICA1L MTHFD1L CGN KLRG1 CELA1 THEMIS ADAM8 BPIFC NR4A3 ADORA2B KCNU1 KCNH1 SACK1C COL9A2
